# CRCGN015_MCF10A.TP53.M_24H:K11

Organism: Homo sapiens
Source: Harmonizome dataset Carcinogenome Chemical Perturbation Carcinogenicity Signatures
Set type: small molecule perturbation
Association: gene-small molecule perturbation associations by differential expression of gene following small molecule perturbation
Measurement: gene expression by L1000 assay

wortmannin 3.33 um perturbation at 24 h in MCF10A.TP53.M (Carcinogenome)

Increased expression (845):
IL1B, GFOD1, PTGS2, ST6GALNAC2, ABCC5, MAMLD1, SNAP25, CASP2, SPAG4, RALA, SQOR, FHL2, EAPP, ZMIZ1, TMEM35A, CDC45, RUSC2, STMN2, TNIP1, NGRN, ZBED2, TIMP2, CSNK1E, MTA2, UBE2L6,
CAPN1, THBS3, SYN1, INO80D, DGKI, PSG6, RAI14, INA, CCDC85B, COMP, ADRB2, GAS6, MYL9, ZNF250, PGAP4, AMOTL2, ZNF232, HPS6, CRIM1, ZNF668, PHKG2, TP53BP2, FCHO1, NGF, ERVMER34-1,
TSPAN6, SMIM40, EHD3, LRRK1, E2F1, CRB1, CRELD2, ACAA1, TNFRSF11B, RELA, AP4M1, PIK3CA, GALR3, BRME1, TERT, GDI1, TAGLN3, GNG4, MAPKAPK5, CA7, SNCB, ASIC1, ACTL6B, DNMT3A, GREM1,
BACH2, IRF6, TNF, TGFB3, ADGRG3, RASL10A, KLF11, STRN3, DFFA, CA10, NPTX1, ZNF696, MT-ND5, SH3GL2, VPS51, FAM110B, TGFA, MFAP5, NXN, FAT1, NEUROD2, NEUROG1, MICAL3, SLC12A5, OVOL3,
TBPL1, SOX13, RAB21, ADAM11, EPHB1, IRF1, GJB4, CSF3, CSDC2, CIAO3, MOB3B, ZG16, ICAM1, CLCNKB, OR2C1, MKNK1, FMNL3, GNG3, KCNH2, TAF4B, GSTM2, WASHC5, CHST5, TMPRSS6, ATP6V1G2,
CSF2, APBA2, ETV3, NUAK2, KIAA1614, CCL3L3, BRINP1, TAS2R1, NSG2, AP3B2, MTM1, SULF1, OPCML, STARD5, PKMYT1, A1CF, JCAD, FUT1, GHR, CES2, SLCO2A1, CAMK1D, ANKRD6, WDR76, RASA2,
B3GNT3, NHERF4, CPSF4, SCCPDH, PTPN7, DYRK3, DIPK1A, MDM4, ARHGEF5, SRD5A2, ARSA, NXPH3, IL1A, SPSB3, FST, ABCC8, MC5R, IL6, KIR3DL3, THBS1, NTF3, PSG7, MEGF6, COA4, SLC22A14,
SEMA5A, GRIN2A, ZBED4, ATP1A3, ASB13, NOS1AP, MCC, PTPRU, CRLF2, ABHD11, BTNL2, CADM1, ARHGAP4, FRMPD1, REM1, FBXL12, FANCG, RALGDS, BEST2, DOC2B, LMF2, CTIF, IDH2, XDH, CYP27B1,
GJD3, LOC124900193, ETHE1, EIF3L, ADCYAP1, WNT7A, PPP6R2, SNAPC4, ARHGEF15, EPS8L2, STC1, NEUROD1, LRFN3, VAX2, ATP6V1B1, ZNF221, PROP1, PTPRT, ACTL8, KCNK2, ADIRF, KLC3, TRIM11, C1QL1, EPAS1,
TESK1, BCL7A, PSMB9, GPR12, TNR, ZP2, GNB3, CPTP, OR10J1, CFLAR, GRM4, SEZ6L, GPR21, GRB7, TOR3A, SLC7A4, HHLA1, RHAG, DEFA4, LOC102725023, DAO, CSF1, PRTN3, PALM, KREMEN2,
OR10H3, NT5E, DOK7, IRF7, ATP2A3, DRP2, PLEKHM1, PXDC1, RAPGEF3, PID1, ERN1, PRKRIP1, SCN1B, BNC1, CHN1, KDM6B, YPEL5, ARF6, RBM41, LIN37, KLHL35, DGCR8, PSG5, FRRS1L, MAB21L2,
ESRRG, CDX1, CACNB3, DKK3, SLC1A7, KIR2DL4, ADAMTS12, MMP24, ZNF665, CPSF7, MUC2, CACNG2, SPIN2A, NEU3, EGF, CDON, STX5, KATNIP, KIAA0040, KCNJ14, RHBDF1, ABL2, PRDM14, IL4R, SAP25,
COL11A1, NALF2, DNAH3, DNAJC4, EXD3, H2BC21, EGFL8, ZNF394, GUCA2A, RALYL, TENT4A, DIPK2B, MUS81, FAM76A, TMEM151B, NHLH2, ANO2, TLE5, IL1RAPL2, RHCE, DOC2A, SCN8A, ENTREP2, PPP1R14D, GDPD3,
PDE9A, TRABD, CDK5R1, ARHGEF38, ALS2CL, BPI, PLEKHG6, GRM6, FANCC, BDKRB2, KEL, CHST4, MEP1A, KCNA1, ZNF506, KLF13, CSRP2, RGCC, SYNGR1, CCDC33, TAS2R4, ZFPM2, KCNC1, ACVRL1, SLC16A2,
ATXN10, PSG3, ALG12, UBQLN2, SCN2A, ORAI2, RTN2, MMP17, RING1, MED22, VSNL1, GNRH2, IL9, CCL1, GPA33, BICDL1, INHBA, SBF1, DNMT1, DOK3, HTR1A, ERCC4, PODNL1, DIP2C, CYRIA,
MBTD1, PPOX, ACKR3, RAP1GAP, FAAP100, TRIM8, ACAN, CAPN9, PLA2G6, ROGDI, CACNA1F, PROZ, TRPM6, IRF9, CRELD1, SGSM3, AVPR1B, SOWAHC, CCDC177, PLPPR1, SCIN, RUNDC3A, KLF1, MARCHF2, NCS1,
ACHE, ZNF500, SYNGR4, SSTR3, SRGAP2, ALX3, PCDHA9, WSCD1, TWNK, DNAH2, GRIK4, AGPAT4, ARHGAP5, ASH1L, URB1, IER5, TULP1, ELL, HYDIN, PSG2, P2RY4, TRAPPC6A, PRDM12, RNF31, KIR2DS4,
OVOL1, SGPP2, KCNB1, ASGR2, NRXN3, FUT4, DCAF4, EFNB3, NHLH1, MRLN, SLC5A2, THAP7, ADGRG1, PRLH, SARM1, ZNF778, DNAJA4, ZNHIT2, INHBC, CCNE2, DGKA, KCNB2, TACR3, CABP5, RNF125,
GPR50, YIF1B, TPSG1, FBXL6, RBFOX1, SLC6A9, OR12D2, RECQL4, NPBWR2, OR12D3, DENND3, NOP53, CEP162, PTPRD, RAI2, WRNIP1, FGF14, CD24, GFOD2, AIFM2, CACNG4, SLC6A3, ZC4H2, NACAD, KRTAP1-1,
GPRC5D, TAF5L, ZFTA, NFATC4, SH2B2, TBCEL, ADM2, TFAP2A, ZHX2, EEF2KMT, SH2D3C, AMIGO2, PLAC1, SGCE, ISG15, EREG, ITFG1, PLA2G4A, GABRG2, DUSP6, TPM1, RTN1, RNF122, CEP41, ZFP2,
ZMAT5, RRS1, PDE6B, RLBP1, NFKBIE, RAB6B, MACO1, VTN, ZC3H3, ZNF324B, MADCAM1, DBF4B, JMJD4, CEACAM4, CCNE1, CAB39L, GRIA4, P2RX6, SLC10A3, SLC22A4, CLXN, TTLL12, ZNF235, UMOD, ATOH1,
SLC5A3, GTF2IRD2B, G6PC2, TCP10L, ZNF550, TRIB1, SYT1, COL9A1, IKBKE, TACR2, GJB5, JOSD1, MS4A12, SNAP91, PSG9, GBA3, NTSR2, TRANK1, MC4R, IMPG2, SMC6, PPP1R15A, CA4, ADAMTSL4, ZNF215,
EMILIN2, APOBR, PRKG1, PRR3, UPK1A, ACVR2B, SEMA7A, ABCA1, TEDC2, DNAJC17, SCAMP5, TRHR, RRP9, CLDN1, IL1R1, GPR17, DPYSL4, SLC22A8, ARHGAP25, BTG4, ANGPTL2, ZNF93, IFNA7, ROBO3, TUT4,
MAP3K11, NFATC2IP, SBDS, PLEKHG5, RPGRIP1, HAO2, TMLHE, MAPK12, THSD4, ZFTRAF1, EBLN2, ASCL3, GNG13, ZNF804A, LFNG, GPR15, STAP1, CLDN14, PAX1, SCG3, PCDHA2, CYP26A1, PCDHGA9, SLC27A3, SAMD4A,
CTSF, CNTFR, ZNF124, METTL2A, STON1, FGF6, PSG4, AQP1, ZNF701, LIN7B, PLA2G2E, KLK1, UPK2, MARK2, POM121L2, EPN3, NPFFR1, ZNRF4, SUGCT, ARHGAP8, RUNX1T1, PTK2B, SPTA1, DNAI4, AGRP,
MIURF, MAPK8IP2, ATG101, TPH1, LSG1, MCAT, CHAF1A, SART1, MAGI1, TSSC4, GALT, CADM3, MYBL1, BMP2, NAA40, TEP1, KRT32, FGFBP1, CEMIP, EFR3B, NOCT, ZNF362, TAF6L, GADD45A, CKMT1A,
SLC26A3, A4GNT, GRIN2B, SEC14L4, KDM8, MT1M, ZC3H12A, SSTR2, TOE1, SERPINA6, SLC8A2, MAPK7, PRELP, ANKRD44, POLM, CYP3A7-CYP3A51P, FGFR2, BSN, TPO, LOC102723996, NOTCH1, CHRNB3, TP73, CITED2, SLC1A6,
GFI1B, LOC102724652, IL12A, OR1D2, BCAN, IFT27, SSPN, HSF2BP, PDLIM1, NRG1, TMEM74B, NXPE4, TRMT2A, ARL4D, MORC2, ITGA2, ANKH, RECK, LGI2, HOXB1, TRIM15, GREM2, FOXE3, LMAN1L, SLC12A9,
TBXA2R, GINS4, PSORS1C1, HTRA1, RND2, LIMK2, GNAO1, CPE, TATDN2, ZBTB48, PRKAR1B, SAMD4B, CNTN2, ST3GAL2, FAABTP, PPP1R16B, LOC124906280, POLE, IL9R, KCNIP1, SERPINB2, SSTR4, WNT2B, CELSR3, UFD1,
SLC28A2, RPUSD2, TRIM10, EXT1, RNF186, POLD1, ADCK2, TTC22, ESS2, BAK1, BPHL, NLGN3, BMP10, BRCA1, AHSP, TMEM184B, HLX, DDX11, BCL11A, COL14A1, ZNF345, SLC6A12, ARID5B, OR3A3, APOL5,
FCHSD2, ELAVL4, TRPV5, SRI, OLIG2, KIR2DS2, LHX3, TAL1, RHEX, GCAT, RAD54L, FSD1, SHISAL1, KCNAB3, CYB5R3, DYNC2H1, RFNG, SLC17A7, INCENP, RCL1, CCNP, ZNF343, DNAJC6, THRB, WWC1,
MASP1, KCNJ10, ZNF623, PAF1, ADAMTS5, ZNF669, SIPA1L3, IL15RA, SMARCB1, TBX21, POP7, RNF41, MOGAT3, GABRD, CDCP1, CCL24, ANK1, KIR2DL5A, FRMPD4, BTNL3, LYZL6, GNL1, MC3R, SOCS1, CDHR5,
PGLYRP1, CDC42EP3, OR2H1, CRYGA, EHD1, ZCWPW1, PTPN14, CA5B, MYC, NMRK1, PRODH2, ADAMTS13, PMFBP1, ADD2, GFRA4, ECHDC3, C8B, DCX, ITGA8, TLN2, LTA, IL23A, FSHR, ACTG2, PSG11,
STK17B, TFDP3, RIBC2, RNF123, CLEC5A, PLXNB2, SPINT1, ZNF337, PLXNA2, HECW1, CCDC40, CAMTA1, CYP2C19, SERPINI1, CCR9, POC1B-GALNT4, PVALB, WDR74, CASP10, SLBP

Decreased expression (355):
CCNB2, KIF20A, PSRC1, ANKRD10, CBR3, CDC20, UFM1, CCNA2, CLPX, LBR, COTL1, PSMD2, HSD17B11, KIF14, RPA3, KHDC4, SESN1, KDM3A, AURKA, DHX29, MLLT11, TOP2A, DLGAP5, LDHD, RNASE7,
GTF2E2, NLRP2B, OXA1L, SLC35B1, RHOT1, EXOSC8, PLK1, DDIT4, ECD, INPP1, TMED10, PPARG, SEC61A1, BIRC5, S100A4, ANXA7, HEATR1, ABITRAM, MSN, PCCB, PGM1, CGRRF1, NIT2, GTPBP8, CLTC,
ZNF226, OXSR1, RPL39L, YARS1, INSIG1, DEPDC1, KRT10, ADGRE5, HSDL2, CDC23, DDX46, ANXA2, THAP11, PSMD10, CENPA, ZWILCH, DNAJB2, MCOLN1, DNM1L, AMDHD2, GTF2A2, CDKN3, IMPA1, HMMR, SLC25A46,
ZNF274, PDSS2, PLOD1, YKT6, GMPPA, MNAT1, CASC3, HEATR3, MGST2, UFSP2, SEC61B, GIN1, TMCO1, SLC35F2, NUSAP1, TCERG1, DCTD, OTUD3, IST1, ACP6, IARS1, DNAJC10, HSPB1, CPVL, ANKRD17,
ALG6, MLEC, YME1L1, ECI2, GRB14, ARFIP2, GADD45GIP1, TASP1, ANP32E, MTRF1, PIR, CENPS-CORT, GCFC2, PARP4, POLG2, SEMA4D, TFB1M, VMP1, SACM1L, OLA1, RTRAF, RGS2, PALS1, LPGAT1, HSPD1,
SPG21, HELZ, SLC31A1, RAD51C, NEK2, FOXM1, PGRMC1, CRYZ, CDK7, NUP133, NDUFAF1, MIA, PDCD5, NDC1, PCBD1, PCDHB16, KPNA3, COMMD10, SKIC2, CPNE3, SRPRB, TSPAN3, TMEM38B, SCYL3, NAT10,
TRPC4AP, MRPL12, TAC4, SELENOF, CKAP2, WDR83OS, PBK, PHGDH, SSR2, ERAL1, INTS8, TXNDC9, EPRS1, ANXA5, CENPN, NLRP4, NCOA6, CTR9, NRDC, GRB2, TRIP12, LOC128031832, SLIRP, IDE, MYCBP,
RMI1, ELAC2, GALP, TEFM, DCPH1, ANAPC1, ABCE1, MTUS1, PIMREG, ALX1, INPP4B, GSTA4, IARS2, LOC124908558, SUV39H1, NPLOC4, BCL11B, MINDY1, SYPL1, COX17, FRG1, GCSH, PSMA4, TGDS, HSD17B12,
TNPO1, UBE2S, ARL6IP1, CARMIL1, COPS7A, RANGRF, SPDL1, CDK1, LGALS7B, USP5, CKAP5, MRPS33, AKAP10, SEC11A, ZNF106, SEC24C, MTDH, VIPAS39, LSM5, KANSL1, SLC25A36, PGAM4, COQ3, CISD1, INTS3,
XPO1, CCNB1, SERP1, VPS45, KDELR2, KIF1B, ECHDC1, TMED3, PIK3R3, LIPT1, UBE4A, IBTK, SNX24, CCT4, PPP2R3C, USO1, ARHGAP19, MSX1, PIGK, MTIF2, BMAL1, RPS6KC1, KYAT3, TMED5, KLHL21,
PHF11, CKS2, BBS4, SUPT20H, POLR2B, DDR2, PSMA3, SMIM10L1, POLR3G, MRPL3, CEP55, ING1, PCID2, P4HA2, PIAS3, CHPT1, MRPL35, ALG5, KIAA0586, SLC19A2, STMN1, MARCHF7, SHOC2, RPN2, SLC33A1,
CALCB, PTCD3, TECR, PRKCD, GOLPH3L, RSRC1, CLN5, ITPRID2, TRAM1, BST2, ZZZ3, SLC25A2, FKBP10, ITGB3BP, TOMM6, TACC3, RCBTB1, PTDSS1, ZDHHC7, MRPS16, HDGFL3, BTN3A2, PRKCB, SNX4, MRPL23,
RPP30, PRPS2, ATP5MC3, NPC2, MAPK6, MAD2L1, PDK3, PPP2R2A, SYNE2, PPIH, MOCS2, NIPSNAP2, GNG5, GCC2, ARL6IP5, DIRAS3, EMC8, SIX1, ATP1A4, PPP1CC, SKIC3, FNDC3A, PSMC4, OXCT1, UQCC1,
ATP1B1, DNAJC15, MTMR6, COX15, ERH, NMRK2, CDCA3, PCMT1, TRIM28, MICU2, PLS1, RAD23B, CSTF3, BMS1, AP1S2, DDB2, PHKA1, ARMCX6, DCLRE1A, MTERF3, MPZL1, PARP2, SHCBP1, HOXA5, DPM3,
TIMM9, GATB, EXD2, PSMD14, AGA
